# A549 DANUSERTIB 10NM 72H

Organism: Homo sapiens
Source: Enrichr library Sciplex Drug Perturbation Signatures 2025
Set type: genes differentially expressed after treatment with a drug or compound
Resource: https://jaspar.elixir.no/

Up-regulated or higher (500):
ABCC1, ABCC2, ABCC3, ABCC4, ABCG1, ABI1, ABTB3, ACACB, ACOT9, ACYP2, ADAM17, AFF1, AGFG1, AGO3, AHI1, AHNAK2, AK3, AKR1B1, AKR1B10, AKR1C1, AKT3, ALDH18A1, ALG13, AMBRA1, ANAPC16,
ANAPC5, ANK3, ANKMY1, ANKRD12, ANKRD17, ANKRD26, APP, APTX, ARF4, ARHGAP18, ARHGAP21, ARHGAP24, ARHGAP26, ARHGAP9, ARHGEF10L, ARHGEF12, ARHGEF3, ARL15, ARMC9, ARMH3, ARPC2, ARRB1, ASAP1, ASCC1, ASXL1,
ATE1, ATG2B, ATG7, ATP1B1, ATP6V1D, ATXN1, ATXN3, AUTS2, AVPI1, BAX, BAZ2A, BAZ2B, BCAS3, BCAT1, BCL2L1, BHLHE40, BICDL1, BICRAL, BIN3, BMPR1B, BMPR2, BTBD7, C5, CACNA1D, CAMK1D,
CAMKMT, CAPN2, CAPN8, CAPZA1, CARMIL1, CASP9, CCSER2, CDC73, CDR2, CEACAM1, CEP126, CFAP44, CFLAR, CHD1L, CHD8, CHD9, CHGB, CHKA, CLASRP, CLEC16A, CLIP2, CLIP4, CLU, CMTM4, CNKSR3,
CNNM1, CNST, CNTN1, COG5, COL4A5, CP, CPEB2, CPNE4, CREB1, CREBBP, CSNK1A1, CST1, CSTPP1, CTDSPL2, CTSD, CTSL, CUEDC1, CUTC, CUX1, CYB5B, CYP24A1, CYSTM1, DAPK1, DCAF7, DCUN1D4,
DDX6, DENND5B, DEPDC5, DHX32, DMXL2, DNAAF9, DNAJC1, DOCK5, DSTN, DUSP5, DYNC1LI2, EGFR, EGR1, EHBP1, EHD2, EIF4A1, EIF4G3, ELF3, ENOSF1, ENSA, EPB41, EPHA2, EPHX1, EPS15, ERC2,
ERCC3, ERGIC1, ERMP1, ERRFI1, ESYT2, ETFA, ETV3, EXOC6B, EXT1, EZR, FAF2, FAM107B, FAM168B, FBXO16, FBXO28, FCGBP, FGD6, FNBP1L, FOCAD, FOSB, FOSL1, FOXN3, FRMD3, FXYD2, GAB2,
GABARAPL1, GABRB3, GALNT11, GCNT2, GCNT3, GEN1, GFPT1, GGT1, GIGYF2, GLP2R, GLS2, GOLM1, GPBP1L1, GPCPD1, GPRC5A, GPX2, GRAMD1B, GRB14, GTF2H3, GULP1, H2BC5, HEATR5A, HECTD4, HERC4, HIF1A,
HIP1, HM13, HMGCS1, HNRNPLL, HPGD, HSD17B14, IFT43, IFT52, IGF1R, IKBIP, IL17RA, IL18, IL1R1, INTS7, IP6K2, IQGAP2, IRAK2, IRS2, ITGA2, ITGAV, ITGB5, ITM2C, JAK2, KCNT2, KDM6A,
KIAA0319L, KIAA0930, KLF7, KLHL24, LGSN, LHFPL2, LIMA1, LITAF, LMNA, LOC102724023, LPIN2, LPP, LRBA, LRMDA, LRRC23, LRRC8A, LRRFIP1, LRRFIP2, LRRK2, LURAP1L, LYPLA1, LYPLAL1, MAML3, MANBA, MAPK1IP1L,
MARCHF5, MBOAT7, MBTD1, MBTPS1, MCPH1, MCTP1, MDM2, MEF2A, MEGF8, MFSD12, MGAT5, MGRN1, MIA3, MITF, MKLN1, MORF4L1, MORF4L2, MRTFB, MSH3, MSI2, MSN, MTHFD1L, MUC5B, MVP, MYADM,
MYH10, MYO1B, MYOF, N4BP2L2, NAPEPLD, NBEAL1, NCEH1, NCKAP1, NDEL1, NDRG3, NECTIN2, NEDD4, NEDD4L, NEK9, NFAT5, NFATC3, NGLY1, NHSL1, NINL, NMT1, NOSTRIN, NR1D2, NR4A2, NR4A3, NRG1,
NT5C2, NUMB, NUP153, OPHN1, OSBPL3, PACS1, PAPPA, PAQR5, PATJ, PAWR, PCDHB16, PCED1B, PCSK6, PDSS2, PDXK, PER2, PGRMC2, PHYKPL, PITPNM2, PKD1L2, PLAUR, PLCXD3, PLOD2, PLPP1, PLS3,
POC1B, POF1B, POLG2, PPP2CB, PPP4R3A, PREPL, PRKAA2, PRKAR1B, PRKCI, PRPF3, PSMA5, PSMC2, PSME4, PSPC1, PTBP2, PTBP3, PTGR1, PTPN12, PTPN4, PTPRJ, PTPRM, QPCT, R3HDM2, RAB6A, RALGAPA1,
RALGAPA2, RALGAPB, RAPH1, RARRES1, RBFOX3, RBM39, RBM4, RBM41, RBM47, RBMS2, RCOR1, RERE, RHOBTB3, RHOT1, RIC1, RILPL1, RIOK3, RIPK2, RNF130, RNF170, RNF217, RPH3AL, RPRD2, RPS13, S100PBP,
SCAF11, SCFD1, SEC11A, SEC24A, SEL1L3, SEMA4G, SEPTIN6, SERPINB1, SERPINE1, SESTD1, SETBP1, SETD2, SF3A3, SFXN5, SH3PXD2A, SH3RF1, SIAH1, SIK3, SKIL, SLC16A5, SLC20A1, SLC22A23, SLC2A13, SLC35B4, SLC35D2,
SLC38A1, SLC41A2, SLC7A11, SLC7A5, SMIM14, SMOC1, SMURF1, SMYD3, SOCS4, SOS1, SOS2, SOX4, SPATA6L, SPATS2, SPG11, SPINT2, SPPL2A, SQSTM1, SRPK2, ST6GAL1, STAT3, STK4, STYXL1, SYAP1, SYT1,
SYT17, TACC1, TACC2, TAOK1, TAOK3, TAPBP, TAX1BP1, TBC1D4, TBC1D8, TFDP2, THSD4, THSD7A, TIPARP, TJP1, TM4SF20, TMC7, TMEM131, TMEM41B, TMEM65, TNFRSF10A, TNFRSF10B, TNFRSF10D, TNFSF15, TNS3, TOM1L2,
TPM4, TRIB3, TRIM66, TRPC1, TTC17, TTC19, TUT7, TXNDC15, TXNRD1, UBAP1, UBE2B, UBR3, UBR5, UEVLD, UGDH, UNC13A, USP3, USP49, USP53, USP54, USP6NL, USP9Y, UVRAG, VASP, VCL,
VPS13C, VPS45, VSIG10, WDFY2, WIPI1, WWOX, WWP1, WWP2, XBP1, XPC, YARS1, YIPF4, YWHAZ, ZBTB20, ZCCHC7, ZCCHC8, ZDHHC20, ZER1, ZFR, ZFYVE9, ZKSCAN1, ZMYM2, ZNF133, ZNF609, ZNF655

Down-regulated or lower (500):
PHTF2, MDFIC, MUSK, TCF7L2, HSF1, SF3B2, JMJD1C, PPP1R12A, PHIP, RPS21, PKN2, HADHA, CRIM1, RPL18, P3H2, BRCA1, SRGAP1, VPS51, CENPF, ZNF367, MRPS27, ACTR2, TNFRSF1A, KMT2E, VPS72,
DYRK1A, COP1, ZNRF3, UTP20, RPL19, SLC39A11, TRIP12, MCM10, KATNBL1, CHCHD10, ATAD5, PPP1R13B, SUCO, ANXA4, KANSL1, NDUFAF8, CCT6A, SMC3, VDAC2, GINS1, CA12, ASPM, RPL37, ATAD2, ATG4B,
FANCI, SMAD3, TPI1, NUMA1, BOD1L1, SYNE2, DNM2, FTL, TMPO, PTK2, PDIA6, PTP4A2, MTUS1, SLC45A4, PTGES2, FOXK2, SHANK2, WDR20, RASSF3, RPL32, BRIP1, TSPAN4, SBF2, PRR11, CD81,
TANC1, ARID4B, FLNB, CALR, LIMD1, ECPAS, UBAP2, ATP1B3, EBF1, ALDH3A1, PDCD6IP, PRDX1, VCP, RIC8B, KIF11, CSGALNACT1, PHB2, SMAD6, TUBGCP3, CHN1, TPX2, RPS11, MLLT3, INO80, KIF5B,
KPNA3, XPR1, GRB2, FLNA, TTC7B, RNF111, SUMF1, CCDC150, SRFBP1, RPLP1, YLPM1, QSER1, NKAIN3, GSE1, RPL4, RO60, KIF18A, SCD, FYCO1, GLIS3, PUM3, UBL4A, SEPTIN9, RAD51B, CANX,
SLC25A2, ATRX, TMSB10, LRIF1, RPS12, PGAP2, LGR4, TGFBR2, YWHAE, RRBP1, RPN2, CSNK2A2, UBE2G1, SEMA3C, SENP6, SRRM2, TP63, MAP3K21, ROCK2, TXLNG, FANCA, ARFGEF2, MAP3K20, RPS5, THADA,
ASAP2, TOP2A, ELP4, FTO, PLIN3, SAMD4B, PTGES3, EFNA5, STAG2, SGO2, CD151, ARHGAP11B, KDM2A, PCDH9, CEACAM6, DENND1A, MUC5AC, TUT4, SETD5, RBM33, ATP6V0E1, TTC28, FRMD5, GOLGA4, LOC112694756,
ATP5MF, AKR1C2, NCOA3, SMC4, LSAMP, SLC12A2, TRIR, ADCY8, PDE4D, FANCC, RABEPK, PCNX2, TAF1, CRK, CPNE8, TK1, RALY, EIF4G1, RCL1, TSC22D1, RAB10, PTMS, KDELR1, SANBR, PDLIM5,
MYO5A, PKM, DPY19L1, CEP112, KLF12, LIMCH1, GTF3C4, NUP205, MPHOSPH9, RPS16, STX8, NQO1, OSBPL9, EIF5B, CCND1, EMP2, GNPDA1, NCAPG2, COX7C, HNRNPC, PA2G4, ARL6IP1, UHRF2, ST3GAL1, CCNI,
CSE1L, AVL9, LAMB1, PTPN1, MGST1, HSP90AA1, ARFGEF1, CAAP1, IL6ST, PHACTR2, RANBP17, GINM1, PIK3C2A, THRAP3, CKAP5, FTH1, CTBP2, KHDC4, RPS14, EFL1, PTER, MAP2K1, IGF2BP1, HNRNPR, PRC1,
MCM9, IGF2BP3, SNX29, NAP1L1, P4HB, SCAF8, NUP107, USP9X, HSP90B1, MPG, RABGAP1L, CCDC47, MYO10, RPS24, RPL27A, CAPRIN1, BTN3A3, CELF1, S100A6, TUBB, CRADD, ITSN1, CEP128, NR3C1, SMARCC1,
ZNF518A, NANS, POLR1A, SPTAN1, FADS2, DNAJA1, MFF, SEC16A, PRIM2, CDC27, GTF2I, TKT, HELLS, HSPA5, POTEF, DNMBP, ANTXR1, IMMP2L, CMIP, KRT7, ENO1, RPS6KC1, MISP, ALDH1A1, VPS35,
KIF13A, RBM23, RFX2, KMT2A, PHACTR4, RPL35, DIAPH1, RACK1, AGR2, CACNA2D1, RPS19, NUCKS1, DHDDS, KNTC1, PCM1, KYNU, NAA15, PDZD2, NCOR1, PDE10A, PBX1, MSRB3, CLN6, CNOT1, PLEC,
LRP11, HSP90AB1, KRT81, TBC1D22A, HP1BP3, RNF13, GAPDH, FAT1, TANGO6, ASPH, NOTCH3, CDK12, RPL30, TEAD1, RPS7, MRPL13, FGB, XRCC6, GEMIN5, PPIB, DLGAP4, PRRC2B, AKAP12, VCAN, ALCAM,
ALDH3B1, PLK2, FOXM1, ATXN7, ARL6IP6, PRKCSH, PFN1, RBM15, CSDE1, ACBD6, PBRM1, HSPD1, NRP1, BAZ1B, EIF3A, ABTB2, XPO1, UBE2O, RPLP0, LRPPRC, PDS5A, GPC6, SND1, TCF12, RRM1,
UPF3B, RPS6, PRKDC, VPS54, CTCF, TAGLN2, ACTN4, GCN1, ZBTB4, AKR1C3, BNC2, KIF18B, JAK1, MRPS34, PPP3CA, UBE2R2, CMC1, ZNF652, PARN, KTN1, RPL38, SUPT3H, TOP2B, RPS3, H1-3,
MED13, SPPL3, TOB1, VIM, SNX14, XRCC2, GNB1, KIF21A, EML4, PSD3, SPIDR, ZDHHC17, IQGAP1, RPL15, PDE4B, RAD23B, MCU, ABHD3, LRP1B, KRT8, ANXA1, CALD1, TALDO1, UBA2, PALLD,
LRRC58, STRBP, RAP1GAP2, UBE2E1, ARID1B, ACTG1, PSMD3, TASP1, WDHD1, MYO1E, NFIA, SCARA5, DIPK1A, ITGB1, TBC1D14, PRKD1, LIN7A, COX8A, BRI3BP, SLC38A10, TTC27, PSMC4, TRIM28, ANXA2, HNRNPA2B1,
KRT18, GLI2, DIP2B, UCK2, MAP7, NAA25, LDHB, TFAP2A, PDZD8, RPL27, TM4SF1, ZEB1, PYGB, TBX3, TPR, ZFHX3, PARVA, RBBP6, BRD4, ILF3, AOPEP, SLC22A3, UBE2E2, COMMD1, TPCN1,
PRRC2C, BSG, CDK5RAP2, EIF5AL1, RAP1GDS1, RBFOX2, MAP4, DSPP, CLASP2, CENPP, SLC3A2, NRCAM, TICRR, RUSC2, ROBO1, MED13L, EIF2S3, STK32B, RPL28, MAP4K4, NCOR2, RPS2, RHOBTB1, TBL1XR1, GLG1
